GPX2
Homo sapiens, Harmonizome dataset CM4AI KOLF21J CRISPRi Gene Perturbation Atlas

glutathione peroxidase 2. This gene is a member of the glutathione peroxidase family and encodes a selenium-dependent glutathione peroxidase that is one of two isoenzymes responsible for the majority of the glutathione-dependent hydrogen peroxide-reducing activity in the epithelium of the gastrointestinal tract. The protein encoded by this locus contains a selenocysteine (Sec) residue encoded by the UGA codon, which normally signals translation termination. Alternatively spliced transcript variants have been described. [provided by RefSeq, Feb 2012] (NCBI Entrez Gene Database, 2877)

Set type: gene perturbation
Association: gene-gene perturbation associations by differential expression of gene A following perturbation of gene B
Measurement: gene expression by RNA-seq

Increased expression (277):
TMEM229A, SLC26A7, SEMA6A, DYRK1A, BTK, BTC, ATG9B, PON1, OSGIN1, NCF2, PCDHGB3, AFM, SLC25A41, CARD16, MED24, DNAI1, ELAVL4, USH1C, SYCP1, SYCP2, GPR6, TSSK4, FOXQ1, C19orf73, STKLD1,
CD5, SELPLG, CES5A, LMO1, CSTL1, NCCRP1, PTGS1, GALR3, CPLX1, TMC8, C2orf78, SLC22A6, GAD1, CLCF1, LEP, FXYD2, CD3D, BRICD5, GNRHR, C6orf58, SULT1A4, ASB10, GYPE, GPR20, CXCL1,
TRPV2, LCN12, MAGED4, IFI6, HIPK4, SPINK14, ANKRD30A, PCDHA7, LOC124905976, FKBP6, GPR33, HTRA1, GIPR, TMPRSS7, PAPOLB, PIRT, SLC22A1, PRDM6, SDR16C5, PCCB, LRRN4CL, OTOF, PCDHGA9, CFAP144, ZC3H11C,
AGA-DT, CIMAP1B, INSYN1, C20orf204, TMEM238L, STPG4, NALF1, GNGT2, SLC7A13, DDC, LTK, PRG4, MMD2, SLAMF1, HSPB6, MYH13, GZMM, C1orf167, OR2A14, SCRT2, ZIC1, CYP3A4, CUL3, CD48, LGALS7B,
APOBEC1, SPDYC, LGSN, LRRC72, OR10AG1, BLNK, C7orf57, TACR2, CELA2A, GLIPR1L2, CACNG2, CDKN2A, CCR9, NPFF, DMP1, CD177, OR52N2, A3GALT2, CCDC152, CUX2, SMKR1, OR56A3, DNAH12, EMILIN1, P2RX3,
DYDC2, C22orf15, CNTD1, ALAS2, ITGB3, PRSS51, ZNF679, TAF3, CEL, SIRPG, ZNF843, SERPIND1, PCDHA13, STAB1, COL17A1, SAP30BP, TTC9B, TBXA2R, ERICH6B, INHA, SCX, PLET1, SLC47A2, FRAT1, SH2D4B,
TREH, RTBDN, PTGIR, ANKRD61, LIME1, UBQLNL, ISLR, KCNS1, CCDC184, ETNPPL, AQP7, PCDHGA2, KRT222, ANKRD65, FAM209A, AGR2, C22orf31, PADI4, XCR1, ZNF467, UBXN10, GSTT2B, SLC34A2, THEM5, CLCNKA,
LRRC38, CETP, IFI35, ANXA1, WNT4, IL17B, TAS2R46, PGM5, GBX1, ADCY4, IGIP, ANXA9, LOXHD1, SLCO1C1, PENK, IFI16, ZNF750, BBOX1, PRAM1, ALOX15B, FGF18, MMP3, COL9A2, PCDHGB1, VTCN1,
PTGDR, COL22A1, CRYBA4, DLX3, FERMT3, NTN5, SIGLEC16, CHAD, ITPKA, KMO, TG, SUDS3, RABEP1, CORO1C, CAPN10, DIDO1, ASB8, SLC39A14, SIX4, ZNF763, ACOT1, GPR87, CYP46A1, DUSP28, RASA4B,
PPME1, ASB7, VKORC1, SH3BGRL2, MEI4, H2BC21, UTF1, ACAP2, GEMIN2, SLC41A1, DONSON, TMEM151B, TSLIG1, CASR, VPS4A, STX6, SGMS1, ANXA7, NISCH, ACVR2B, HEMK2, ARRDC1, CPSF6, MED23, KLHDC4,
ZNF142, KYAT1, ERCC6L, HMSD, CCDC141, MBNL2, VIPR2, SYT1, ADAMTS20, C1orf35, GPR135, SCAF1, CRYM, EEPD1, CLCC1, APLP2, E2F5, PCYT2, POLR2A, DZIP1, NEDD1, CFDP1, NEDD8, TIMM17B, BAP1,
ATP1B1, DPH5

Decreased expression (115):
ATP6V0A4 DPM1 ATP8B3 SPP1 COX18 NFKBIL1 DLL1 CMC2 PMFBP1 PITPNM2 PSAT1 CLIC6 KDM6B CYC1 LACC1 UNC5A BOK FHIP2A NDUFB7 PANK1 DECR2 RHOU SH3BP1 GYS2 ADAMTS15
ASPG SFXN3 CBX4 TMEM200C NPY UQCRHL PTX3 NFIX SIM1 NHLH1 STAC3 PIWIL2 SLC12A5 ZNF572 GLYCTK CYP2F1 TM6SF2 ATP13A4 DPF3 P2RY8 CFAP70 INHBA ALOX12 HJV MIXL1
TCIRG1 SGMS2 NPEPPS UAP1L1 QRFP SDR42E2 ITGAV GAB3 MYO3B SMIM24 OR14A2 MYBPC1 SGK2 GTF2A1L SMCO2 WNK4 LDLRAD2 ACOT9 ZBTB35 ENPP1 MKS1 PLAAT3 HSPA4L DIMT1 KCTD20
FNDC10 ATG2A RASGEF1B CNKSR1 ACP1 SMIM18 STX1A MOGAT1 POLM CDC123 PLEKHB2 ARID5B FRMD8 ZNF385C GRID1 SYNM ZFP36L2 ZHX3 MXD3 LPL SNRNP35 RAB18 DAZAP1 NFYC FBXL13
RGS22 MAOB DYRK1B SLC60A2 UBAC1 GPR108 IFNGR2 SOX15 NOTCH1 SPINT1 ZNF568 RGS12 MICA BCL9L GPBP1
